Gene list: Cimetidine
Species: Homo sapiens
Database: Enrichr library Proteomics Drug Atlas 2023
Set type: proteins whose abundance changes after treatment with a compound
Resource: https://www.nature.com/articles/s41587-022-01539-0

Up-regulated or higher (144):
- DRC9 (dynein regulatory complex subunit 9)
- MYZAP (myocardial zonula adherens protein)
- FCHO1 (FCH and mu domain containing endocytic adaptor 1)
- APBB1 (amyloid beta precursor protein binding family B member 1)
- CENPH (centromere protein H)
- METTL22 (methyltransferase 22, Kin17 lysine)
- SLC25A11 (solute carrier family 25 member 11)
- ASAP3 (ArfGAP with SH3 domain, ankyrin repeat and PH domain 3)
- PAIP2 (poly(A) binding protein interacting protein 2)
- NIN (ninein)
- ATXN2 (ataxin 2)
- TCTN2 (tectonic family member 2)
- RGN (regucalcin)
- NUCKS1 (nuclear casein kinase and cyclin dependent kinase substrate 1)
- RPLP1 (ribosomal protein lateral stalk subunit P1)
- GREB1 (growth regulating estrogen receptor binding 1)
- RWDD1 (RWD domain containing 1)
- IFFO2 (intermediate filament family orphan 2)
- PABPC1 (poly(A) binding protein cytoplasmic 1)
- NOP16 (NOP16 nucleolar protein)
- ABHD11 (abhydrolase domain containing 11)
- NOLC1 (nucleolar and coiled-body phosphoprotein 1)
- ASF1A (anti-silencing function 1A histone chaperone)
- BDNF (brain derived neurotrophic factor)
- SLC2A3 (solute carrier family 2 member 3)
- FAU (FAU ubiquitin like and ribosomal protein S30 fusion)
- LAMA1 (laminin subunit alpha 1)
- PTMS (parathymosin)
- PTMA (prothymosin alpha)
- GUCD1 (guanylyl cyclase domain containing 1)
- ZFHX2 (zinc finger homeobox 2)
- IER3IP1 (immediate early response 3 interacting protein 1)
- CYBA (cytochrome b-245 alpha chain)
- TRAPPC6A (trafficking protein particle complex subunit 6A)
- ATP8B3 (ATPase phospholipid transporting 8B3)
- FN1 (fibronectin 1)
- CACUL1 (CDK2 associated cullin domain 1)
- SLC39A6 (solute carrier family 39 member 6)
- RPL36A (ribosomal protein L36a)
- PCLO (piccolo presynaptic cytomatrix protein)
- RCN2 (reticulocalbin 2)
- ZBTB44 (zinc finger and BTB domain containing 44)
- MARCHF7 (membrane associated ring-CH-type finger 7)
- SLC26A2 (solute carrier family 26 member 2)
- YIF1B (Yip1 interacting factor homolog B, membrane trafficking protein)
- USH2A (usherin)
- VIM (vimentin)
- LACTB (lactamase beta)
- GOLGA4 (golgin A4)
- HELQ (helicase, POLQ like)
- ZNF394 (zinc finger protein 394)
- HGH1 (HGH1 cochaperone)
- SPTA1 (spectrin alpha, erythrocytic 1)
- SMO (smoothened, frizzled class receptor)
- ZNF205 (zinc finger protein 205)
- NASP (nuclear autoantigenic sperm protein)
- RAD51 (RAD51 recombinase)
- RPL36AL (ribosomal protein L36a like)
- RPS27A (ribosomal protein S27a)
- GTF2A1 (general transcription factor IIA subunit 1)
- SURF2 (surfeit 2)
- BRWD3 (bromodomain and WD repeat domain containing 3)
- RNF115 (ring finger protein 115)
- GTPBP8 (GTP binding protein 8)
- ZNF250 (zinc finger protein 250)
- PDGFRL (platelet derived growth factor receptor like)
- CDK2AP1 (cyclin dependent kinase 2 associated protein 1)
- HACE1 (HECT domain and ankyrin repeat containing E3 ubiquitin protein ligase 1)
- RETREG2 (reticulophagy regulator family member 2)
- KCTD13 (potassium channel tetramerization domain containing 13)
- MAP2K5 (mitogen-activated protein kinase kinase 5)
- LIN7A (lin-7 cell polarity scaffold A)
- EEF2KMT (eukaryotic elongation factor 2 lysine methyltransferase)
- GRK3 (G protein-coupled receptor kinase 3)
- PMS2 (PMS1 homolog 2, mismatch repair system component)
- GID8 (GID complex subunit 8 homolog)
- IFITM3 (interferon induced transmembrane protein 3)
- CCDC57 (coiled-coil domain containing 57)
- ARL2BP (ARF like GTPase 2 binding protein)
- UBE2R2 (ubiquitin conjugating enzyme E2 R2)
- ZNF428 (zinc finger protein 428)
- KLHL15 (kelch like family member 15)
- MYL3 (myosin light chain 3)
- KCTD6 (potassium channel tetramerization domain containing 6)
- DOHH (deoxyhypusine hydroxylase)
- MXRA7 (matrix remodeling associated 7)
- CEPT1 (choline/ethanolamine phosphotransferase 1)
- TSEN15 (tRNA splicing endonuclease subunit 15)
- PTBP1 (polypyrimidine tract binding protein 1)
- COQ4 (coenzyme Q4)
- SPCS1 (signal peptidase complex subunit 1)
- DPP4 (dipeptidyl peptidase 4)
- NAP1L1 (nucleosome assembly protein 1 like 1)
- RGPD8 (RANBP2 like and GRIP domain containing 8)
- MAN2C1 (mannosidase alpha class 2C member 1)
- NFYA (nuclear transcription factor Y subunit alpha)
- ADSS1 (adenylosuccinate synthase 1)
- CCDC43 (coiled-coil domain containing 43)
- ZNF483 (zinc finger protein 483)
- RTL6 (retrotransposon Gag like 6)
- TPGS2 (tubulin polyglutamylase complex subunit 2)
- PARD6A (par-6 family cell polarity regulator alpha)
- DENND4B (DENN domain containing 4B)
- ZSCAN5A (zinc finger and SCAN domain containing 5A)
- RPS26 (ribosomal protein S26)
- TIPE1 (TNF alpha induced protein 8 like 1)
- CABLES2 (Cdk5 and Abl enzyme substrate 2)
- GTF3C6 (general transcription factor IIIC subunit 6)
- CCNDBP1 (cyclin D1 binding protein 1)
- CLNS1A (chloride nucleotide-sensitive channel 1A)
- PEX5 (peroxisomal biogenesis factor 5)
- FOXM1 (forkhead box M1)
- CFAP57 (cilia and flagella associated protein 57)
- RBPJL (recombination signal binding protein for immunoglobulin kappa J region like)
- COMMD8 (COMM domain containing 8)
- ENO1 (enolase 1)
- SAMD8 (sterile alpha motif domain containing 8)
- SPICE1 (spindle and centriole associated protein 1)
- RPLP2 (ribosomal protein lateral stalk subunit P2)
- PROSER3 (proline and serine rich 3)
- ARFGEF3 (ARFGEF family member 3)
- RGP1 (RGP1 partner of RAB6A GEF complex)
- TOX2 (TOX high mobility group box family member 2)
- NPM3 (nucleophosmin/nucleoplasmin 3)
- ASF1B (anti-silencing function 1B histone chaperone)
- SYNPO (synaptopodin)
- TSR2 (TSR2 ribosome maturation factor)
- CHMP3 (charged multivesicular body protein 3)
- PRRX2 (paired related homeobox 2)
- SLC45A4 (solute carrier family 45 member 4)
- PRDM16 (PR/SET domain 16)
- ANP32A (acidic nuclear phosphoprotein 32 family member A)
- ANKS6 (ankyrin repeat and sterile alpha motif domain containing 6)
- DMAC2L (distal membrane arm assembly component 2 like)
- EED (embryonic ectoderm development)
- KPTN (kaptin, actin binding protein)
- HDAC7 (histone deacetylase 7)
- PRKCQ (protein kinase C theta)
- ANTKMT (adenine nucleotide translocase lysine methyltransferase)
- RPL32 (ribosomal protein L32)
- LYST (lysosomal trafficking regulator)
- NDUFAB1 (NADH:ubiquinone oxidoreductase subunit AB1)
- FAM124A (family with sequence similarity 124 member A)
- NAA38 (N-alpha-acetyltransferase 38, NatC auxiliary subunit)

Down-regulated or lower (142):
ABCD1, AGTPBP1, ALG6, ANKRD24, ANTXR2, APOE, ARAP2, ARG2, ARL4A, ARPC5L, ATOX1, ATP6V1F, AZGP1, BID, BOLA1, BRD7, BTBD3, CALB2, CBR3, CCNQ, CDC42, CDK14, CDKN1B, CETN2, CINP,
CMC4, COXFA4, CUX2, CYP1A1, CYP24A1, DHRS1, DLG1, DNAH1, DYNLT3, ELOB, F13A1, F2R, F8, FAM117B, FAM174A, FAM193B, FIS1, FKBPL, FSTL3, FUBP1, FZD7, GABPB2, GALNT4, GATA2, GATC,
GEMIN7, GGACT, GLRX5, GMCL2, H2AZ1, H4C1, HNRNPU, ICAM1, IFI35, INHBA, INO80D, ITGA6, KSR2, LSM7, MAGEB1, MAGEE1, MARCKS, MARCKSL1, MCEE, MFSD8, MICOS10, MPDU1, MRPL20, MRPL35, MRPL53,
MT1X, MTRF1, NFKBIE, NLRP1, NOL3, NOTCH3, NPDC1, NR4A1, NRIP1, PDE5A, PDIA4, PFDN2, PLEKHA4, POLE4, PPP1R26, PRDX1, PRMT2, PSEN2, PTPN18, RCN1, RELL1, REV3L, RNF19A, RNF26, RPAIN,
RPL37, RTN2, S100A6, SBSN, SEPHS1, SF3B4, SGSM3, SH3YL1, SIGIRR, SLC61A1, SLC66A2, SLC6A17, SOD2, SPPL2A, ST13, SUMO2, SUMO3, TFCP2L1, TFG, TIAM2, TIMM10B, TLR9, TMPO, TMT1A, TMX4,
TOMM5, TPM4, TREX1, TRIB3, UBE2N, UBXN2A, VAMP8, VWA5B2, WDR5B, YBX3, ZFAT, ZKSCAN2, ZNF175, ZNF431, ZNF652, ZNF697, ZNF91
